# ACOT4

Organism: Homo sapiens
Source: CM4AI KOLF21J CRISPRi Gene Perturbation Atlas, Harmonizome

Up-regulated genes (211):
CCNB3, OVOL1, OOSP3, TEX48, GSTT4, LGSN, PAPOLB, UBA2, IDI1, ARHGAP40, NEU4, MAFG, FAM216B, UBE2Q2, TICAM1, AK1, GORASP2, CATIP, LRP8, ANKRD26, FAM131C, PIP4K2A, TMEM221, TTLL8, TSKS,
C5orf58, ART1, NPIPB15, OR14A2, PDHB, PIK3R4, ELP3, ATP2B3, IGSF10, SPHKAP, HCRT, C11orf96, TCEA3, LOC124900192, PTCD1, HORMAD1, UBE2A, C1orf141, KCP, SLA2, CHRNA6, MPP4, KCNS2, TMEM63C, ZC3H7B,
APOBEC4, TRAF3IP3, COX8A, KRABD3, SOX1, LY96, TMEM176B, RHEBL1, ZNF132, PTX3, PTH2, PKD1L1, YBX1, CCDC177, SH2D7, MRLN, STEAP4, GATA1, UCP3, CDC20B, MRPS27, LACC1, NUTM2A, OR2A25, SLTM,
FAM240C, GPR68, CNGA4, HRCT1, SLC22A7, VCX3B, CLCNKA, RPS12, FAM234B, PARP6, PARP15, ZFP36L2, NR0B1, CCNO, SNAI2, PHGR1, BTNL3, MYPN, ZNF527, MAST3, TACSTD2, EDN3, COPE, ASCL5, PRSS21,
AWAT1, C22orf42, MRC1, NRAP, OR2A12, SFTPB, GPR26, USH2A, CER1, C5orf15, NAPRT, FGL1, PIK3C2G, PHF24, CCR4, LYPD5, ELF4, DBH, HES1, NOX1, LECT2, DHX35, POTEE, CD69, BIRC3,
GATA4, PLEKHG7, ATOH7, ABCA10, AQP7B, MYOCOS, ADAMTS8, LY6S, ANKRD34A, ARL13A, ABCB1, ATP6V1C1, ITGAM, MAGEB17, SPINK13, NRROS, DGAT2L6, EOMES, EVI2A, PRDM14, TPPP3, B4GALNT2, TMEM151A, NDUFA1, POU4F2,
TREML1, CTRB1, SEMG1, PCDHGA11, SELE, SHE, SPMIP10, SLC6A3, LOC122539214, NOX3, USH1G, KLF5, PTPRC, STRIT1, GHSR, STX18, FNDC11, CLEC4F, WFDC10A, FCGR2A, ADAMTSL2, ERVMER34-1, TMEM52B, PYGL, SERPINC1,
KHDC3L, GPR179, MYH10, ZEB2, IL19, PLD2, TIMM17B, CNTNAP4, H4C6, ZNF541, PON1, CD22, CYREN, TRIM39, SRL, AXDND1, PCDHB12, FAM43A, ZNF441, GBA3, DYTN, ECM1, BTBD19, ZAR1L, PROB1,
NTRK2, NCCRP1, AGK, STRC, TUBB3, CATSPER2, DNAAF8, IL6, SPI1, CATSPERH, TXNDC8
